Cell-essential genes in ORL-150
Homo sapiens, BioGRID ORCS

Authors screened for genes whose KO resulted in decreased fitness in this oral squamous carcinoma cell line

Cells: ORL-150 (Oral Squamous Cell Carcinoma Cell Line)
Setup: Timecourse, 18 Days
Phenotype: cell proliferation
Library: Human Improved Genome-wide Knockout CRISPR Library (CRISPRn, knockout, Cas9)
Format: Pool, negative selection
Genes scored: 17988
Analysis: MaGeCK
Hit criterion: Score.3 (FDR) < 0.05
Study: Chai AWY (2020), PMID 32990596

Hits (1192):
PPP1R8 CENPM PUF60 LSM2 SNRPD3 CRCP RAN RPS19 HSPA9 PSMG4 TUBB PRPF38A PPWD1 CDK1 RPL13 LSM7 QARS1 SF1 EIF4A3 SMU1 TBCD BIRC5 CTDP1 MRPL21 AURKB
LAS1L UBE2C TONSL IARS1 POLR2F VARS1 CHMP2A POLR2A UBE2I MDN1 MEPCE UBE2M PFDN5 FAU IMP3 RRM1 KIF23 ARL2 SRSF2 ESPL1 NUDT21 ATP6V0C WDR18 EFTUD2 INTS9
PPP2CA SNU13 EFL1 CKAP5 DDX54 CSNK1A1 SUPT5H RPL8 DTL WDR74 GSPT1 POLD1 PAFAH1B1 TOP2A DYNLRB1 RPL23 SEC13 ACTR1A INTS11 TICRR ERH WDR43 PLK1 CDC16 MCM7
TUBA1B DHDDS SBDS RUVBL2 WDR77 PRPF31 SARS1 MFAP1 RPA1 TRMT112 GINS4 PSMA7 RPS20 NCAPG2 RPL18 EIF2B4 RFC2 TRIM37 MRPL34 GINS2 EIF1AX XAB2 SF3A3 ALG2 PPIL2
SNRPD1 SF3B6 STN1 SF3B3 GPX4 PRPF8 SPC24 ALYREF RPL28 TINF2 UBA52 BRF1 TPI1 RPS11 VCP ALDOA PCID2 UBR4 CSE1L PSMB2 KATNB1 NIP7 PRPF19 MED20 NCBP2
CDK9 RAD51 MARS1 CENPA PHF5A SNRPF LSM4 GTPBP4 HAUS1 BRF2 SF3B5 GGPS1 WDR75 RPS3 PSMB4 ARMC7 NUP88 RPL36 HYPK RBM14 MCM2 SF3B4 TBCB RBMX PSMB5
TXNL4A CDC20 ELOB AQR CCT3 LRR1 GMPPB NRF1 XRCC6 COPS5 RRS1 RPA3 CIAO2B PFDN2 RRP7A RPA2 TRNT1 RPL11 NIFK TELO2 NAA50 POLR2H ANAPC10 NAT10 POLR2E
POLR2D TIMM10 SPOUT1 PHB2 DKC1 GPN2 POLR2G SNRNP25 COPB2 TSLIG1 EIF2S3 CNOT3 NLE1 CRNKL1 KAT8 ORC6 H2BC4 PES1 MAD2L1 RANGAP1 NELFB MCM5 PCBP1 SNRNP200 EIF3I
SNRPD2 FNTB FOSL1 BUB3 ADAR TUT1 UFD1 GAK EIF3D DDB1 TIMM13 VPS28 PRIM1 GPN1 ABCE1 RPS12 RCC1 TACC3 CPSF3 GRWD1 UXT RPUSD4 WEE1 DDX5 EIF3A
NELFCD ILF3 CDC27 PAM16 SART3 BANF1 PSMD11 HNRNPL NCAPG GNL3 PSMB3 ELL LONP1 SRSF7 EGFR RPLP1 UFC1 IPO13 POLR3A TRAPPC1 POLR1B RPL10A POLR2C NOL9 CLP1
PHB1 BOP1 RTCB RPL27A ZWINT SRBD1 SPRTN ARFRP1 DMAP1 RPS8 MAX PKMYT1 EEF2 ATP6V0D1 SMC2 AAMP COPA NUP93 DHX15 ERCC3 YARS1 PSMA6 ALG1 ZBTB35 DDX49
RPS9 ANAPC2 POLRMT TUBG1 RBBP4 NUP155 PRPF38B PSMA2 DDX59 EIF2B3 CLASRP MYC PMF1 SAMM50 RTF2 GTF3C5 CDIPT ABCB7 EIF6 SKP1 SPCS3 CLTC HMGCS1 NDE1 RPL18A
CDC7 TAF1C RPP38 HNRNPK ISG20L2 NUTF2 TTC4 PRMT1 SNW1 METTL16 POLR3H DIMT1 SMG6 RPS21 CCNK VRK1 RFC5 CARS1 DDOST RNMT SACM1L ARIH1 SDE2 WDR33 NSL1
CFAP298 CHCHD4 HAUS6 RACK1 COPS8 NARS1 NVL MCM3AP PSMD2 CFL1 LTO1 PRELID3B EIF2B5 U2AF1 ELAC2 FNTA UBTF MOCS3 MAD2L2 DCTN3 TUBGCP4 CSTF3 DDX56 SAE1 IGBP1
CTC1 ATP5F1A SOD1 ELP1 CDC37 NOP16 THOC3 ADAT3 CTU2 DDX47 SARS2 FZR1 GUK1 EIF1 CMPK1 CAPZB TAF6 NDOR1 FDX2 POLR2L EIF3F THG1L SRSF11 COPZ1 EPRS1
ATP6V1B2 MED4 MAK16 PRMT5 CTU1 RPL13A PGK1 PRELID1 PPAN YRDC CDT1 OSGEP HSCB POLR2B MFN2 RSL1D1 RNF20 PPIL4 MRTO4 POP1 NCAPH2 TTC27 CTNNBL1 NUP133 ACTL6A
PRPF40A POLR1F POLR3K MED24 MRPL38 SUPT6H MRPL57 GEMIN4 POLR2I TANGO6 LSM5 CCDC12 YPEL5 NUBP1 PDCD11 GNL2 RRP1 UTP4 ANAPC1 CDC23 DYNC1H1 PLK4 USP39 TRAPPC8 TUFM
WDR82 PSMA3 CPSF1 HAUS5 UTP6 FEN1 WDR70 NHP2 RPL3 SNRPA1 RPL37A CHMP7 CINP RPL35 TTC7A DHPS RPL19 SDHC PTPA MED28 BUD23 TSR2 C19orf53 DTYMK NAPA
NAA15 GEMIN5 TOMM22 RPF2 KANSL3 TSR1 POP5 GTF3C4 TOPBP1 THOC2 CIAO3 EIF2B2 PFDN6 RMP24 ATP6V1A KDM8 INTS3 PPP4C CCT7 RAB6A EDF1 NUBP2 TUBGCP6 CCT4 MCRS1
HJURP CTR9 FARSA SMC4 RRP9 COPB1 SRSF3 SNAPC3 U2SURP TUBB4B CTCF MCM4 INTS7 JUNB NOP56 MARS2 XRCC5 PLRG1 MED11 DDX18 SDAD1 PSMD12 TOP3A SNRPB PGGT1B
SUPT16H PSMD3 HCFC1 UBL5 ZPR1 QRSL1 EDC4 YJU2 URB2 DUT PRC1 CFAP20 MCM6 UPF1 GINS1 CDC45 DHX33 PWP2 NPY4R DNMT1 RPS7 NCAPH NOL12 PSMC3 DCTN5
RPS23 PSMG3 CCT8 PSMD6 POLR3B ELP3 UTP15 TBL3 GNB1L ACTR10 ATP5F1D SNF8 SMC5 TP53RK RPS16 SNAPC2 SPDL1 CWC22 PSMB7 PSMC6 ABT1 GRPEL1 SS18L2 CCNA2 POLR1C
PARS2 GAR1 USP5 MAPRE1 GEMIN7 GARS1 HIRA WARS1 SF3A2 SF3B2 SMARCB1 PSMA1 RPAP1 ATP6V1G1 MRPL47 RPLP0 NDUFA11 SNUPN GTF2A2 MTG2 TRMT5 OGT CHEK1 SSBP1 CDC5L
EXOC3 SRSF1 GTF2B HDAC3 GTSE1 MRPL41 SUPV3L1 SOD2 SMC6 WDHD1 GEMIN8 PSMD4 CPSF2 MED14 RAD51C INTS2 STRAP TPRKB CHMP6 NCBP1 RBX1 MAT2A CIAO1 CENPW RAC1
DMAC2 NHLRC2 BIRC6 MED12 WBP11 KCMF1 NELFA COPS6 RTEL1 NOC4L MRPL19 SSU72 RPLP2 THOC5 H2BC9 GEMIN6 RPF1 LETM1 PCNA RBM25 ANAPC11 OIP5 PPP1R7 DYNC1I2 PPIL1
ZNF407 TLK2 ATXN10 PPP1R10 SETD1A CLNS1A RNGTT KRTAP5-10 DDX10 MTREX SYT15 SRSF10 EIF3B GPI MVD ARGLU1 SYMPK TXNL4B BMS1 NSF GEMIN2 UBE2S URB1 ECD TRIM28
ERCC2 POT1 AURKA NDUFB7 ATP2A2 RINT1 BRD4 COPS4 NDUFV1 LIMS3 POLR2M LIAS RIOK2 NAA20 RPP30 TEX10 VPS53 SUPT4H1 ZFP36L1 NDUFA13 URM1 DNAJA3 PDPK1 NDUFS7 DDX20
MCM3 HARS1 NSA2 DHX9 EXOSC2 MRPL55 RRN3 KIF11 NEDD8 SNRNP27 RPS4X H2BC3 HEATR1 NOL10 DDX23 PPP2R1A CDC123 FBXO5 DNAAF10 FIS1 TECR TEN1 ANKHD1 INO80B MYBBP1A
ACTB ELP2 WDR25 ZNF207 MED18 NOC2L LEMD2 GRB2 NPLOC4 DHX16 NOP58 DNM2 SRP72 TRIP13 MRPL44 DDX28 TRMT61A CDK11A XRN1 RPS5 KIF15 SRP19 TFB2M PISD CIRSR
POLR3C CENPE EIF4E ZNF511 TUBA1C GPN3 ALG14 DBF4 TRIAP1 MTPAP TTI2 ABCF1 AFG2A LIN52 CRKL RPL36A KPNB1 DGCR8 YAE1 TFIP11 WDR12 ENO1 RBBP5 SRPRA LARS1
TOE1 YJU2B INTS10 TOMM40 LRPPRC PDRG1 VPS72 POLD2 WDR7 PITRM1 UPF2 RRM2 DAD1 EWSR1 FSAF1 WDR1 SLC39A10 HNRNPU HAUS4 IL9R ATP5PB BRIX1 MRPL20 TRAPPC5 UFL1
MRPS25 FARSB TFDP1 TRRAP BYSL XRN2 NUP160 CHAF1B LYRM4 YTHDC1 GTF2E1 INTS4 SEH1L UFSP2 ALG13 BCAS2 KRR1 ATR COPE GTF3C1 RIC1 PSMA4 TARS1 CENPN POLR1E
NEDD1 INTS6 RAE1 PYROXD1 BUD31 CNOT1 DPAGT1 SMC3 CHD8 HINFP RPUSD3 UBA1 RPL27 VIRMA CDC73 LSM6 PPP1R12A SRCAP SBNO1 TBCE NUCLEOLIN YARS2 EIF1AD SNRNP70 NELFE
LSM11 PRR13 ATG9A FDXR SYS1 STX18 METAP1 NOSIP AIRIM NUS1 DDX6 AFG3L2 RBM10 PTPN11 TMED10 TIPARP KDM2A DTD1 CIT CPSF6 MRPL28 MED22 PREB RHEB EIF5A
MED16 DNLZ NCAPD3 TAF1A USP37 RBM19 ACO2 SAP30BP MRPL27 KNTC1 EXOSC4 KIF18A SNRNP35 RPP14 RPS24 PPP1CB SF3A1 VMA21 ZNF559 EXTL3 SNRNP40 JAG1 TRAPPC3 DDX51 EXOSC7
EIF2S1 INS SSRP1 PDCD6IP ENY2 MEN1 EFR3A H2AC15 DCLRE1B MTG1 NOL7 MRPL52 RPN1 POM121C NDUFC2 COPS2 RABGGTB RPP21 LGALS9 POLE MRPL14 DSCR4 HELZ H2BC5 KARS1
POLR1A TUBGCP3 GPATCH1 EIF5AL1 TAF12 RFC3 ELOF1 WDR3 ISCU ASH2L HAUS7 PLEKHM1 RNF103-CHMP3 ITGB1 F8A3 ACR MMS19 SON MRGBP PFN1 INO80 CDK5RAP3 PMF1-BGLAP STT3A PDCD7
GMNN RPS13 SMARCE1 GLRX5 PELO UTP11 ERBB3 VPS16 H2AC14 MRPL46 JUN UTP20 TCP1 EIF4G1 CCP110 ORC1 IPO11 ANAPC5 BUB1B UBE2N RPL31 TCOF1 TUBGCP2 HAUS8 USB1
SKIC8 MRPL10 GTPBP8 CHMP4B SUGP1 RPL30 IARS2 CCAR1 NSMCE1 METTL14 NUP205 GTF2F2 PIK3CA DHX8 KIN UBA5 UBE3D POLA2 VBP1 ORC3 SAP18 RFC4 AFG2B PFDN1 DDX39B
ANKRD49 FUBP1 GTF3C3 NDC80 ZFX MVK H2AC17 NDUFA2 PSMD14 TAF1B NOL6 PRPF6 MED31 COG8 RARS1 DNM1L MED23 MTRF1L UBE2L3 CTPS1 SFPQ NGRN CHAF1A LAMTOR2 RBBP6
MPRIP DHX37 SEC63 GABPB1 UTP23 NDUFS2 FBXO42 KIAA2013 FOXRED1 CDK8 NOPCHAP1 PSMD1 UPK3BL1 MED26 MRPL43 KIF4A RNPC3 ATP6AP2 UAP1 SNRPB2 RASGRP2 HSPB7 NDUFB8 SF3B1 TRMT6
MKI67 RIOK1 DBR1 DPH3 PHAX PSMC4 ZNF335 C1QBP GATB NGDN WDR24 TFAM GTF2H3 CCT2 AARS2 ATP1A1 GTF3C2 RPS15 LCMT1 ELP4 TNPO3 ANKLE2 HSPA8 RPS18 ATP6V1E1
PCYT1A ILF2 SMG7 PAK2 PAK1IP1 ANAPC15 GPKOW MCMBP GTF2IRD2B DPH1 NAA10 MRPS12 PYURF ESS2 RIMBP3B DONSON SLU7 MED27 MMS22L MESD SGO1 PRRT4 NUDCD3 THOC6 CMTR1
SETD2 KMT2A GPS1 FASN FARS2 VDAC1 WDR83 MED6 NAPG URI1 PINX1 SMC1A SCRIB LST1 TPT1 PSMA5 TRIM73 THAP3 TFB1M MRPL4 DCTN2 CCT5 SNAP23 RPAIN RPL15
NUP214 KRABD4 TSC22D2 BTG1 DCP2 VPS25 PSMD7 SHQ1 SNAPC1 CDC42 TERF1 EAPP UTP25 CENPO MCL1 MYLK2 MRPL36 SMNDC1 CEBPZ RPL6 IFITM3 UBA3 SLIRP COX11 GPR20
NSMCE2 NOM1 ARHGEF7 MRPL23 RACGAP1 E4F1 RBBP8 DLGAP5 MASTL MRPS6 ZNHIT2 COMMD4 CHCHD1 LMTK2 NUP43 DDX21 CEP97 FKBP1A INTS1 DNAJC8 CRIPTO RTTN TSG101 TRAPPC2 CCDC86
GFM1 ACIN1 EIF3CL GGTLC2 ATP6V1C1 RPS19BP1 ATP5F1B OPA1 POP7 H2BC11 ELOC TIMM22 MRPS34 DARS1 RBM17 TIAL1 SASS6 HMMR ARCN1 KRTAP5-11 SLC25A46 SNAPC5 RPSA FIP1L1 CENPK
VPS45 XPO1 LAMTOR3 CNOT9 LUC7L2 CCT6A THOC7 RPL7 RPL32 RPL26 SPC25 RPS29 NAA38 RGPD6 RPS14 SNRPG RPS28
